Set: metacycline-7321
Species: Homo sapiens
Database: Harmonizome dataset CMAP Signatures of Differentially Expressed Genes for Small Molecules
Set type: small molecule perturbation
Association: gene-small molecule associations by differential expression of gene following small molecule perturbation
Measurement: gene expression by microarray

Increased expression (99):
- APBB2 (amyloid beta precursor protein binding family B member 2)
- ARHGEF11 (Rho guanine nucleotide exchange factor 11)
- ARID3B (AT-rich interaction domain 3B)
- ATP6V0A4 (ATPase H+ transporting V0 subunit a4)
- B3GNT4 (UDP-GlcNAc:betaGal beta-1,3-N-acetylglucosaminyltransferase 4)
- BAZ2A (bromodomain adjacent to zinc finger domain 2A)
- BHLHE41 (basic helix-loop-helix family member e41)
- CACNA1H (calcium voltage-gated channel subunit alpha1 H)
- CACNA2D2 (calcium voltage-gated channel auxiliary subunit alpha2delta 2)
- CACNB1 (calcium voltage-gated channel auxiliary subunit beta 1)
- CAMK1 (calcium/calmodulin dependent protein kinase I)
- CCDC181 (coiled-coil domain containing 181)
- CCP110 (centriolar coiled-coil protein 110)
- CFTR (CF transmembrane conductance regulator)
- DAGLA (diacylglycerol lipase alpha)
- DFFB (DNA fragmentation factor subunit beta)
- DGKE (diacylglycerol kinase epsilon)
- DHRS2 (dehydrogenase/reductase 2)
- DRC9 (dynein regulatory complex subunit 9)
- DVL2 (dishevelled segment polarity protein 2)
- ELP1 (elongator acetyltransferase complex subunit 1)
- EPHB2 (EPH receptor B2)
- EXOSC1 (exosome component 1)
- FAM174B (family with sequence similarity 174 member B)
- FBXO41 (F-box protein 41)
- FECH (ferrochelatase)
- FER (FER tyrosine kinase)
- FRK (fyn related Src family tyrosine kinase)
- FZD7 (frizzled class receptor 7)
- GCNT1 (glucosaminyl (N-acetyl) transferase 1)
- GEMIN8 (gem nuclear organelle associated protein 8)
- GNG3 (G protein subunit gamma 3)
- HAMP (hepcidin antimicrobial peptide)
- HDGFL3 (HDGF like 3)
- HIC2 (HIC ZBTB transcriptional repressor 2)
- HPS1 (HPS1 biogenesis of lysosomal organelles complex 3 subunit 1)
- INKA2 (inka box actin regulator 2)
- ITGB4 (integrin subunit beta 4)
- ITM2C (integral membrane protein 2C)
- KCNJ5 (potassium inwardly rectifying channel subfamily J member 5)
- KITLG (KIT ligand)
- KLK3 (kallikrein related peptidase 3)
- KMT2A (lysine methyltransferase 2A)
- KRT37 (keratin 37)
- LIMCH1 (LIM and calponin homology domains 1)
- LOC644450
- MAFK (MAF bZIP transcription factor K)
- MAGEA3 (MAGE family member A3)
- MAPK8IP2 (mitogen-activated protein kinase 8 interacting protein 2)
- MC2R (melanocortin 2 receptor)
- MCOLN1 (mucolipin TRP cation channel 1)
- MFGE8 (milk fat globule EGF and factor V/VIII domain containing)
- MINDY2 (MINDY lysine 48 deubiquitinase 2)
- MPL (MPL proto-oncogene, thrombopoietin receptor)
- MRTFA (myocardin related transcription factor A)
- NF1 (neurofibromin 1)
- NME5 (NME/NM23 family member 5)
- OASL (2'-5'-oligoadenylate synthetase like)
- PAPOLA (poly(A) polymerase alpha)
- PHLDB1 (pleckstrin homology like domain family B member 1)
- PLA2G6 (phospholipase A2 group VI)
- PLAUR (plasminogen activator, urokinase receptor)
- PLCB1 (phospholipase C beta 1)
- PMCHL1 (pro-melanin concentrating hormone like 1 (pseudogene))
- POMT2 (protein O-mannosyltransferase 2)
- PPIL2 (peptidylprolyl isomerase like 2)
- PPP2R5B (protein phosphatase 2 regulatory subunit B'beta)
- PRLR (prolactin receptor)
- PRSS53 (serine protease 53)
- PSMD11 (proteasome 26S subunit, non-ATPase 11)
- RAB11B (RAB11B, member RAS oncogene family)
- RAC2 (Rac family small GTPase 2)
- RAD52 (RAD52 DNA repair protein)
- RAPGEF5 (Rap guanine nucleotide exchange factor 5)
- REL (REL proto-oncogene, NF-kB subunit)
- REM1 (RRAD and GEM like GTPase 1)
- RND1 (Rho family GTPase 1)
- RPS6KA2 (ribosomal protein S6 kinase A2)
- S100A8 (S100 calcium binding protein A8)
- S100A9 (S100 calcium binding protein A9)
- SBF1 (SET binding factor 1)
- SFI1 (SFI1 centrin binding protein)
- SIGLEC6 (sialic acid binding Ig like lectin 6)
- SLC12A4 (solute carrier family 12 member 4)
- SLC22A4 (solute carrier family 22 member 4)
- SULT1B1 (sulfotransferase family 1B member 1)
- TADA3 (transcriptional adaptor 3)
- TBC1D2 (TBC1 domain family member 2)
- TCTN2 (tectonic family member 2)
- TDRKH (tudor and KH domain containing)
- THBD (thrombomodulin)
- TMEM212 (transmembrane protein 212)
- TOP3A (DNA topoisomerase III alpha)
- TRD (T cell receptor delta locus)
- TRIM45 (tripartite motif containing 45)
- TSPAN9 (tetraspanin 9)
- TXNL4A (thioredoxin like 4A)
- USP46 (ubiquitin specific peptidase 46)
- UTP25 (UTP25 small subunit processome component)

Decreased expression (97):
ABCA5, ABHD17B, AGPAT3, ANKFY1, ANKRD36, ARHGAP11A, ASCC2, ATF7IP2, BACE1, BTF3P12, C1orf115, CAPN15, CCZ1B, CDKL3, CGA, CHML, CLDN15, CTNNBIP1, DDIT3, DHX57, EHHADH, EVPL, FAAP24, FLT4, H1-3,
H2BC7, HEMK2, HTR1E, IGFBP6, INCENP, IRAK4, IRF2BP1, ISG15, KCNF1, KIFAP3, KLF7, KMT5A, LIG4, LOC730101, LRIG1, MANBA, MAST3, MBTD1, MBTPS2, MCOLN3, MFSD11, MGAT1, MRNIP, MUL1, NT5C,
P3H1, PAFAH2, PDZRN3, PELP1, PIGZ, PLA2G15, PLEKHO1, PPT2, PTPN13, RAB28, RAB4B, RBM38, RFTN1, RNF25, RNF31, RPAP2, SCN1B, SEMA4D, SLC25A23, SLC9A2, SNIP1, SOX12, SPSB1, STAG3L4, SULT2B1,
TARP, TLN1, TMEM121, TMEM183A, TMEM268, TPRA1, TRAF2, TRAPPC13, TRAPPC14, TRIM25, TRPC4AP, TSPAN1, UBQLN4, USP36, VPS33A, VPS37B, ZFHX3, ZNF141, ZNF205, ZNF675, ZNF770, ZNF778
